Set: U-69
Species: Homo sapiens
Database: Enrichr library LINCS L1000 Chem Pert Consensus Sigs
Set type: genes differentially expressed after treatment with a drug or compound
Resource: https://maayanlab.cloud/sigcom-lincs/#/Download

Up-regulated or higher (244):
ABLIM3, ACSL1, ACSL3, ACTN1, ADGRE5, ADIPOQ, AGR2, AKR1B1, AKR1B10, AKR1C1, AKR1C2, ALDH1A1, ALDOA, ANXA2, APOBEC3B, APOD, APOL1, ARHGAP44, ARRB2, ASNS, ATP6AP1, ATP9A, BASP1, BMP2, BSG,
BSPRY, CA2, CAMK2N1, CAPG, CAPN6, CASP3, CAV1, CAV2, CBX6, CCDC81, CCL5, CCND2, CD36, CDA, CFD, CGA, CHRDL1, CITED2, CKB, CLEC11A, COL15A1, COL1A1, COL1A2, COL6A3, COX6B1,
CRYBG1, CS, CST3, CST7, CTSG, CX3CR1, CXCL10, CXCL9, CYBA, DBI, DDOST, DEFB1, DHDDS, DHRS2, DLG5, DLK1, DNAJA3, EDF1, EIF1AY, EIF4B, EPAS1, EPB41L4B, EPS8, ERGIC3, ERMP1,
ETHE1, F13A1, F8, FABP4, FGF13, FKBP1A, FKBP5, FLNA, FLOT2, FOSB, FTH1, G6PD, GAB2, GABARAPL1, GAL, GALNT12, GLB1L2, GLUL, GNA11, GNAI1, GPC3, GPI, GPX3, GPX4, GSTP1,
GZMK, HOMER1, HSDL2, HSPA8, HSPB8, IDO1, IFI30, IFITM1, IGFBP5, IMPA2, INPP4B, IRAK1, IRS2, KAZN, KBTBD11, KCNQ1, KDM5D, KIF1B, KRT18, KRT23, KRT7, KYNU, LCN2, LEFTY1, LEPR,
LGALS3, LIMCH1, LSM5, LTF, MAN2A1, MAOB, MGST3, MICALL1, MNDA, MRPS16, MRPS2, MS4A3, MS4A4A, MYB, NACC2, NAV3, NCALD, NDP, NDUFA8, NEBL, NFIB, NKG7, NPC2, NPTXR, NR2F2,
OSBPL11, P2RY13, PADI2, PAK1, PARK7, PARL, PCNA, PEBP1, PEG3, PGAM1, PGD, PHB2, PLA2G2A, PLAAT3, PLAAT4, PLBD1, PLIN1, POLR2I, PPARG, PPARGC1A, PRKCH, PRPF4, PRPS2, PSAP, PSCA,
PSMB7, PTBP3, PTGER4, RAB11FIP2, RAB13, RARRES1, RASA1, RASSF2, RASSF4, RBM47, RBPJ, RBPMS, RNASE3, RNF167, RPS4Y1, RTN3, S100A6, S100P, SAE1, SCD, SCPEP1, SDC4, SEMA3A, SEMA3C, SERPINA3,
SET, SLC1A3, SLC25A5, SLC27A2, SLC4A4, SMCO4, SORBS1, SORBS2, SPP1, SULT1C2, TARP, TBC1D4, TCIM, TCN1, TENT5A, TFPI, TGFBR2, TGM2, TIMP1, TJP2, TLE2, TLR4, TMOD3, TNFAIP2, TNFSF13,
TNIK, TPSAB1, TPSB2, TRAPPC3, TRIP6, TSPAN8, TST, TUBB4B, TUFM, UGP2, UQCRFS1, USP46, VAMP3, VAV3, VWF, WDR7, WSB2, XK, ZDHHC4

Down-regulated or lower (248):
SUGCT, IFI35, PDCD10, ITGB1BP1, MYLK, ALDH5A1, ESR1, SPON1, IRF7, C1QTNF3, IFI6, RIPK4, ZNF266, ICAM2, PELI1, PERP, RAI14, SP100, PLAT, ZNF44, INHBA, USP18, BCHE, CDH11, REG1B,
LRRC37A3, HOXC6, FBN2, HOXC4, KDM3A, DIP2C, CXCL3, CLDN3, ISG15, WDR45B, HTRA1, CD58, TUBB2A, CXADR, PHTF2, NXN, CHN1, THBS1, COL10A1, MAGEA3, ACTL6A, ZNF160, TDO2, WLS, ZDHHC11,
BAZ1A, DCT, CHST12, CEMIP, FRZB, DEGS1, CFI, REG1A, LAMC2, TPBG, COMP, PLA2G4A, MMP10, SELENBP1, RAPGEF5, PDZRN3, PLEKHM1, RAMP1, AEBP1, TRAF5, TMEM14A, TPM2, KRT5, ASPN, THBS2,
PHLDA1, CYFIP2, RSAD2, NDNF, MMP11, DDX39A, JCHAIN, IFIT1, S100B, TNFAIP6, TMEM123, ZNF395, SCFD1, HOXB2, RAB40B, ZNF551, TULP3, MBP, LRRC15, LAMP5, SELENOP, KRT6A, PCP4, BCL11A, PLXNC1,
DSC3, COL11A1, EAPP, HLA-DQA1, SEC23A, MATN2, MX2, CDC20, HOXB7, DGKA, CXCL2, LPXN, CCDC86, ZNF331, AQP3, TMEM131, SPON2, TDG, SLC30A1, BPHL, EPYC, SSPN, FKBP4, ALDOB, BMP7,
CALML3, STK10, MCOLN1, F2R, PRPSAP2, PTPRZ1, STAP1, KRCC1, ZNF652, IFI16, CASP10, GRB7, STK17A, PBK, HOXD1, CCZ1B, AUTS2, IKBKE, LYPD1, AHNAK2, TOM1L1, MX1, DEFA5, DIP2A, SPRR2B,
LAMP3, HAUS2, GSPT2, FBXW12, DSG3, ZNF264, CTSK, GREM1, ACKR3, SPRR1B, PI3, PDGFRL, NUP85, LY6D, REG3A, PTH2R, TCFL5, LYPLA1, RNF144A, PENK, DYRK3, MFHAS1, NUDT11, SLC39A14, C2CD2,
PRKCQ, LTB, NNMT, ZNF586, LOXL2, TVP23B, GEM, FAM117A, ATP8B1, CELSR1, VCAM1, TMEM204, FKBP14, MMP1, IRF9, SMC1A, SFN, FEZ1, DDX60, NPIPB3, S100A7, RNF115, MOXD1, ZNF611, ABCB1,
IFI27, FKBP3, RUFY3, ZNF721, IL1R1, SULF1, NR3C1, CASP2, ECM1, CEACAM5, TDRD12, CD38, ISG20, F2RL1, PLS3, TIMP3, MGAT2, CLIC5, ST3GAL5, CSGALNACT2, FGFBP1, SDC1, CAVIN3, GLS, SWAP70,
CSRP2, PTPRE, PAX5, LEF1, DSP, KCNN2, GPM6B, CD40, SFRP4, GUCY1A1, TXNDC9, STON1, CD79B, OSBPL10, APOB, RAB38, TSPAN13, CEACAM6, TMEM158, NOL11, EHD3, CXCL14, FIS1
